# glibenclamide

Organism: Homo sapiens
Source: DSigDB
Evidence: expression signature from Connectivity Map microarrays

Down in HL60 cells (1332):
AATF, ABHD17A, ACLY, ACP1, ACSL3, ACTB, ACTG1, ACTN1, ACTR6, ADAR, ADD3, ADIPOR2, ADK, ADNP, ADNP2, ADRM1, AFG2B, AGA, AGPAT5, AHCY, AHCYL1, AHSA1, AIDA, AK2, AKAP11,
AKAP9, AKIP1, AKR7A2, ALAS1, ALCAM, ALG5, ALG6, ALMS1, ALOX5, AMMECR1, AMZ2, ANAPC5, ANKHD1, ANKHD1-EIF4EBP3, ANKLE2, ANKMY2, ANKRD17, ANXA1, ANXA4, AP2B1, AP3B1, APH1A, API5, APLP2, APP,
ARF1, ARF4, ARFGEF2, ARHGAP19, ARHGAP45, ARHGEF1, ARHGEF7, ARIH1, ARL6IP4, ARL6IP5, ARMCX5, ARPC4, ASNS, ASNSD1, ATAD2, ATG5, ATG7, ATM, ATMIN, ATP5F1C, ATP5PO, ATP6AP2, ATP6V0D1, ATP6V0E1, ATP6V1G2-DDX39B,
ATR, ATRAID, ATXN2, AURKA, AZIN1, AZU1, BABAM1, BAG1, BAG2, BAG5, BANF1, BBLN, BCLAF1, BECN1, BICD2, BID, BLCAP, BLTP2, BMI1, BMS1, BNIP3L, BORA, BPTF, BRAP, BRD2,
BRD4, BRD7, BSDC1, BSG, BST2, BTF3, BTG1, BTK, BUB1, BUB3, C11orf24, C5orf15, C6orf62, C8orf33, CA2, CAB39, CAD, CAMK1, CAND1, CANX, CAPNS1, CAPRIN1, CARD8, CASC3, CASP1,
CASP8AP2, CAT, CBFB, CCDC28A, CCDC47, CCNA1, CCNB1, CCNB1IP1, CCNE2, CCNG2, CCNH, CCT7, CD14, CD164, CD33, CD47, CDC20, CDC37, CDC42SE1, CDC5L, CDC6, CDCA8, CDK1, CDK13, CDK19,
CDK7, CDKN3, CEBPG, CELF1, CELF2, CENPQ, CENPU, CEP192, CEP55, CEP57, CEP63, CEP76, CERK, CERS2, CERS6, CFAP20, CHCHD2, CHD7, CHFR, CHI3L1, CHMP2A, CHTOP, CIAO2B, CIAPIN1, CITED2,
CKLF, CKLF-CMTM1, CKS1B, CLDND1, CLIC1, CLIC4, CLK1, CLK2, CLNS1A, CLPP, CNIH4, CNOT4, CNOT8, CNPY2, CNTRL, COCH, COG2, COG4, COG5, COMMD3-BMI1, COMT, COPA, COPE, COPS2, COPS3,
COPS5, COPS6, COQ10B, COQ2, COQ9, CORO1A, COTL1, COX11, COX20, COX5B, COX7C, CPD, CPT2, CRYBG1, CRYZ, CRYZL1, CSE1L, CSF3R, CSGALNACT2, CSNK1A1, CSNK1D, CST7, CTBS, CTDP1, CTNNAL1,
CTPS1, CTR9, CUEDC2, CUL1, CUL3, CUL4A, CXCL8, CXCR4, CXXC1, CYP1B1, CYP51A1, DAD1, DBI, DCK, DCPS, DCTD, DCTN5, DCUN1D4, DDOST, DDT, DDX17, DDX18, DDX23, DDX39A, DDX39B,
DDX3X, DDX41, DDX47, DECR1, DERA, DESI2, DHRS7, DHX15, DHX30, DHX8, DIAPH2, DIMT1, DKC1, DLAT, DLD, DLGAP5, DMTF1, DNAAF2, DNAJA1, DNAJC7, DNAJC8, DNPEP, DNPH1, DPAGT1, DPF2,
DPH3P1, DPP8, DPY19L4, DPY30, DPYSL2, DR1, DROSHA, DSTN, DTL, DTYMK, DUSP3, DUSP7, DUT, DYNC1H1, DYNC1I2, DYNLL1, DYNLRB1, DYRK1A, DYRK2, EAF2, EBP, ECPAS, EDEM3, EDF1, EED,
EEF1D, EEF1E1, EFCAB14, EFR3A, EID1, EIF1AX, EIF2AK1, EIF2AK3, EIF2B5, EIF2D, EIF2S1, EIF2S3, EIF3B, EIF3D, EIF3H, EIF3K, EIF4A1, EIF4E2, EIF4G3, EIF4H, EIF5, EIF5A, EIF5B, ELANE, ELAVL1,
ELF1, ELOB, ELOVL1, EMC3, EMC7, EMG1, EMP3, ENDOG, ENOSF1, ENTPD4, EOLA1, EOLA2, EPB41L3, EPRS1, ERGIC2, ERLIN1, ESPL1, ESYT1, ETF1, EVI2A, EVI2B, EXOSC10, EZR, FADS1, FAH,
FAM13B, FANCI, FAR2, FARS2, FARSA, FASTKD2, FBXL12, FBXO11, FBXO7, FBXO9, FCGR1A, FCGR1BP, FCGR1CP, FDFT1, FDX1, FEN1, FEZ2, FIRRM, FIS1, FKBP1A, FMC1-LUC7L2, FMR1, FNBP4, FNDC3B, FOCAD,
FOXN3, FRYL, FTH1, FUCA1, FXR1, GABARAP, GABARAPL2, GAL, GALNT1, GANAB, GAPDH, GARS1, GATC, GATD3, GCA, GDI2, GET3, GGH, GGT1, GGT2P, GGTLC2, GJA9, GJA9-MYCBP, GLG1, GLMN,
GLUD2, GLUL, GNB1, GNB5, GNL3L, GNS, GORASP2, GOSR1, GPHRA, GPHRB, GPI, GPN2, GPX1, GPX4, GRB2, GRN, GRPEL1, GRSF1, GSE1, GSTP1, GTF2B, GTF2H1, GTF2H5, GTF2I, GTF2IP1,
GTF3C3, GYG1, H1-10, H2AZ2, H2BC5, HACD2, HADHA, HARS2, HAUS4, HAX1, HCCS, HDAC4, HDDC2, HEATR1, HELZ, HEXB, HGF, HHEX, HIGD2A, HIP1, HIRA, HJURP, HMG20B, HMGB1, HMGCR,
HMGCS1, HMGXB4, HMMR, HNRNPA0, HNRNPA3, HNRNPC, HNRNPH2, HNRNPM, HNRNPR, HNRNPU, HPRT1, HSBP1, HSD17B4, HSF1, HSP90B1, HSPA9, HSPE1-MOB4, HSPH1, IARS2, ICMT, IDE, IDH2, IDH3B, IDI1, IFI6,
IFNGR1, IGF2BP3, IGF2R, IK, IKZF1, IL6R, ILKAP, IMP3, IMP4, IMPACT, ING2, INPP5B, INSIG1, INTS13, INTS6, IPO5, IQGAP1, IRAG2, IRS2, ISCA1, ITGA4, ITGB2, ITGB3BP, JAK1, JMJD1C,
KBTBD11, KDELR2, KDM1A, KDM3A, KIF11, KIF15, KIF2A, KIF2C, KIF4A, KLHDC10, KLHDC2, KLHL7, KMT5B, KNTC1, KPNA4, KPNB1, KRAS, KRIT1, KRR1, LAMTOR3, LARP7, LARS2, LCP1, LEPROTL1, LGALS8,
LITAF, LMO4, LOC100093631, LOC100507577, LOC101060373, LOC101060521, LOC150776, LOC613037, LONP2, LPGAT1, LPL, LRIF1, LRP8, LRPPRC, LRRC47, LRRD1, LRRFIP1, LSM12, LSM14A, LSM2, LSM3, LSM4, LSM5, LSM7, LST1,
LTA4H, LUC7L2, LUC7L3, LYN, LYRM2, LYRM4, LYSET, LYST, M6PR, MACF1, MACROH2A1, MAD2L1BP, MAFF, MALT1, MAN2A1, MAP3K4, MAP3K7, MAP7D1, MAPK14, MAPRE1, MARK3, MARK4, MBD2, MBD4, MBP,
MCFD2, MCM2, MCM3, MCM3AP, MCM5, MCM7, MCTS1, MCUR1, MDC1, MDN1, ME2, MED21, MED24, MED28, MED6, MEF2A, MEIS2, MEMO1, MEST, METAP2, METTL3, MFF, MFNG, MGRN1, MIEF1,
MIF, MIR1257, MIR1304, MIR1908, MIR3620, MIR3652, MIR4691, MIR4707, MIR4745, MIR664B, MKI67, MKKS, MKRN1, MLH1, MOAP1, MOB1A, MOB4, MON2, MPHOSPH8, MPO, MRFAP1L1, MRPL11, MRPL13, MRPL15, MRPL17,
MRPL22, MRPL23, MRPL34, MRPL4, MRPL42, MRPS12, MRPS14, MRPS17, MRPS18B, MRPS2, MRPS28, MRPS30, MRPS31, MRPS35, MRTO4, MSH6, MT1P3, MTDH, MTERF3, MTF2, MTPAP, MTREX, MTX2, MUM1, MYCBP,
MYCBP2, MYDGF, MYH9, MYL6B, MYOF, N4BP2L2, NAA15, NAA35, NAB1, NACC2, NAPA, NARS2, NAV3, NBAS, NCBP2, NCF1, NCF1B, NCF1C, NCF4, NCOA4, NDC1, NDRG1, NDUFA1, NDUFA10, NDUFA13,
NDUFA3, NDUFA6, NDUFA8, NDUFB7, NDUFS1, NDUFS2, NDUFS3, NDUFS6, NDUFS8, NEFH, NEK4, NEMP1, NFATC1, NFATC3, NFIL3, NGLY1, NIPBL, NIT2, NKTR, NME4, NMT1, NNT, NOC3L, NOLC1, NOMO1,
NOMO2, NOMO3, NOP16, NPEPPS, NPIPB11, NPIPB3, NPIPB4, NPIPB5, NQO2, NR3C1, NREP, NRIP3, NRN1, NSD2, NSL1, NT5DC2, NUDC, NUDT1, NUDT4, NUDT4B, NUP107, NUP155, NUP205, NUP210, NUP37,
NUP50, NUP85, NUP88, NUP98, NUSAP1, NUTF2, NXF3, OAT, ODC1, OGA, OGFOD1, ORC1, ORC4, ORC5, ORM1, ORM2, OSBPL8, OSTF1, OTUB1, OXCT1, OXR1, OXSM, P2RX4, P2RX5-TAX1BP3, P4HB,
PA2G4, PAK2, PALB2, PALM2AKAP2, PAM, PANK3, PAPSS1, PARL, PARP8, PBK, PCBP1, PCCB, PCGF1, PCM1, PCNX1, PDCD11, PDCD6, PDCL3, PDCL3P4, PDE6D, PDGFC, PDHA1, PDIA3, PDIA6, PDSS1,
PDXK, PEBP1, PECAM1, PEDS1, PEDS1-UBE2V1, PEX11B, PEX2, PFDN1, PFDN5, PFN1, PGD, PGLS, PGRMC1, PHB1, PHKB, PHLDA2, PIK3C3, PIK3CB, PJA2, PKP4, PLCL2, PLPBP, PLXNA1, PLXNB2, PNO1,
POLA1, POLE3, POLR2B, POLR2C, POLR2E, POLR2I, POLR2J, POLR3E, POLR3K, POP7, PPA2, PPIB, PPID, PPIF, PPIG, PPIH, PPP1R12A, PPP1R14B, PPP1R7, PPP2R3C, PPP2R5C, PPP2R5E, PPP3CA, PPP4C, PPP6C,
PQBP1, PRC1, PRDX1, PRDX2, PRDX3, PREB, PRIM1, PRKAR1A, PRKCD, PRKCI, PRKDC, PRMT3, PRORP, PRPF3, PRPF4, PRPF40A, PRPF8, PRPS1, PRRC2C, PRTN3, PSAP, PSIP1, PSMA5, PSMA6, PSMA7,
PSMB10, PSMB4, PSMB7, PSMB8, PSMC2, PSMC3, PSMD11, PSMD12, PSMD13, PSMD14, PSMD4, PSMD6, PSMD9, PSME3, PSME4, PSPC1, PSRC1, PTBP1, PTPN11, PTPN22, PTPN7, PTPRC, PTPRE, PTPRO, PUDP,
PUM2, PURA, PWP1, QKI, RAB1A, RAB21, RAB27A, RAB2A, RAB31, RAB32, RAB4A, RAB5B, RAB7A, RAB8A, RAB9A, RABEP2, RABGAP1L, RAC1, RAC2, RAD1, RAD21, RAD23A, RAD23B, RAD54B, RAF1,
RANBP6, RANBP9, RAP2C, RAPGEF2, RASA1, RASGRP2, RASSF2, RASSF4, RBBP4, RBBP6, RBM10, RBM15, RBM25, RBM3, RBM39, RBM5, RBMS1, RCBTB1, RCHY1, RCOR1, RCOR3, RDX, RER1, REX1BD, REXO2,
RFC1, RFC3, RFC5, RFWD3, RGCC, RGS10, RGS16, RHOQ, RHOT1, RIOK3, RIOX2, RIT1, RLF, RLIG1, RMC1, RNASE6, RNASEH1, RNF111, RNF114, RNF13, RNF24, RNF34, RNF7, RPA1, RPIA,
RPL10, RPL29, RPL3, RPL36A-HNRNPH2, RPL37A, RPN2, RPP21, RPP40, RPRD1A, RPS6KA3, RPS6KA5, RRAGD, RREB1, RRM1, RRM2, RRP7A, RSBN1, RSL1D1, RSRC1, RSRC2, RTCB, RTN3, RUVBL2, RYBP, S100A12,
S100A6, S100A8, S100A9, S100PBP, SAE1, SARS1, SAT1, SATB2, SCAF8, SCAND1, SCCPDH, SCO2, SCP2, SDF2L1, SDF4, SDHB, SEC14L1, SEC31A, SEC62, SEC63, SELENOT, SENP6, SEPHS1, SEPTIN2, SEPTIN6,
SERPINB1, SERPINB6, SERTAD2, SET, SETP4, SF1, SF3A1, SF3A2, SF3A3, SF3B3, SH3BGRL, SH3GLB1, SHOC2, SINHCAF, SKAP2, SKIC8, SKP1, SLC16A3, SLC25A3, SLC25A32, SLC25A36, SLC25A6, SLC2A14, SLC2A3, SLC35B1,
SLC38A1, SLC38A2, SLC39A6, SLC4A1AP, SLIRP, SLX1A-SULT1A3, SLX1B-SULT1A4, SMAD2, SMAD7, SMARCA2, SMARCA4, SMC2, SMC3, SMC4, SMG7, SMPD4, SMURF2, SMYD2, SNF8, SNORA1, SNORA18, SNORA29, SNORA32, SNORA40, SNORA48,
SNORA56, SNORA67, SNORA70, SNORA8, SNORD10, SNORD139, SNORD5, SNORD83B, SNORD84, SNRK, SNRPA1, SNRPD1, SNRPD3, SNRPE, SNX1, SNX2, SNX3, SORD, SOX4, SPAG5, SPC25, SPCS2, SPDL1, SPG11, SPHAR,
SPOUT1, SPRED2, SPTAN1, SPTBN1, SPTSSA, SQLE, SQOR, SRGN, SRI, SRP72, SRRT, SRSF1, SRSF10, SRSF4, SRSF5, SRSF6, SRSF9, SS18L1, SSR1, SSRP1, ST3GAL4, STAG2, STARD7, STAT3, STAU1,
STOM, STOML2, STRA13, STT3A, STX12, SULT1A3, SULT1A4, SUMO1, SUPT16H, SUPT7L, SYK, SYNCRIP, SYPL1, TAF10, TAF1C, TAF1D, TAF4, TAF5, TAGLN2, TARBP1, TARS1, TASOR2, TAX1BP3, TBC1D1, TBCB,
TBPL1, TCFL5, TCP1, TDP2, TECR, TEFM, TENT5A, TERF1, TES, TFAM, TFB2M, TGDS, TGFB1, TGOLN2, THG1L, THOC1, THOC6, TIA1, TIMELESS, TIMM13, TIMM23, TIMM23B, TIMP1, TIPIN, TKT,
TM9SF1, TM9SF2, TMBIM6, TMCO1, TMED10, TMEM106C, TMEM168, TMEM183A, TMEM183BP, TMEM230, TMEM243, TMEM35B, TMEM41B, TMEM45A, TMEM50B, TMEM87A, TMEM97, TMPO, TMX1, TMX2, TMX4, TNF, TNFAIP3, TNFRSF1A, TNPO1,
TNPO3, TNS3, TOB1, TOB2, TOE1, TOGARAM1, TOPBP1, TOPORS, TOR1A, TOR1AIP1, TOR3A, TPD52, TPGS2, TPP1, TPP2, TPR, TPST2, TRAM1, TRAPPC2L, TRAPPC4, TRIAP1, TRIM14, TRIM27, TRIM28, TRIM33,
TRIM37, TRIM38, TRIM39, TRIM39-RPP21, TSG101, TSN, TSPYL4, TTC27, TTC3, TTC3P1, TTF1, TUBB, TUBG1, TUFM, TUSC2, TWNK, TXNIP, TYROBP, U2SURP, UAP1, UBAC1, UBAP2, UBE2A, UBE2C, UBE2D3,
UBE2E3, UBE2G1, UBE2I, UBE2J1, UBE2K, UBE2L3, UBE2M, UBE2V1, UBE3A, UBE3B, UBE4A, UBR4, UBXN8, UCHL3, UCKL1, UFSP2, UMPS, UPF1, UPF3B, UQCRC2, USO1, USP10, USP14, USP16, USP21,
USP3, USP33, USP4, USP48, USP7, USP8, USP9X, UTP14C, UTP18, UXT, VAMP3, VAPB, VBP1, VCP, VDAC1, VEGFA, VEZF1, VIM, VOPP1, VPS13B, VPS28, VPS72, VRK2, WAC, WAPL,
WARS1, WASHC4, WBP11, WDR26, WDR7, WNK1, WSB1, WTAP, WWP1, XPNPEP1, XRCC5, XRCC6, YBX3, YME1L1, YWHAB, YWHAH, YWHAZ, ZC3H14, ZC3HAV1, ZCCHC2, ZDHHC4, ZFAND1, ZFAND5, ZFC3H1, ZFR,
ZMIZ1, ZMPSTE24, ZMYM2, ZMYM4, ZMYM6, ZMYND8, ZNF106, ZNF148, ZNF195, ZNF207, ZNF217, ZNF22, ZNF24, ZNF266, ZNF281, ZNF292, ZNF395, ZNF410, ZNF430, ZNF45, ZNF544, ZNF573, ZNF587B, ZNF638, ZNF652,
ZNF706, ZNF91, ZNHIT1, ZNHIT3, ZNHIT6, ZW10, ZWILCH

Up in HL60 cells (366):
AAK1, ABCB6, ABO, ADAM22, ADAMTS13, ADD1, ADGRB1, ADGRF1, ADRA2C, AGAP2, ALDOAP2, ALDOB, ALPG, ALPP, ALS2CL, ANK1, APBB2, APOBEC3F, ARTN, ASTN2, ATN1, ATOSB, ATP13A2, AVPR2, BAHD1,
BAIAP2, BARX2, BCL2L1, BICDL1, BICRA, BIRC7, BORCS6, C4BPB, CACNA1A, CACNG5, CALD1, CATSPERZ, CC2D1A, CCKBR, CCL27, CD180, CD1C, CD6, CD7, CD79B, CDK18, CDK5R2, CEMP1, CES1P1, CFAP410,
CFB, CGB3, CGB5, CGB7, CGB8, CIRSR, CLEC1A, COL6A1, CORT, CPM, CRYBB2, CSF1, CTAG2, CYP2D6, CYSLTR2, DAPK2, DCUN1D2, DIPK2B, DNAH7, DNAJC16, DNAJC4, DOHH, DOK4, DOLPP1, DRD2,
DSPP, DTX2, DUX3, DUX4, DUX4L2, DUX4L3, DUX4L4, DUX4L5, DUX4L6, DUX4L7, DUX4L8, EDNRA, EEF1DP5, ELK1, ENTPD1-AS1, ENTPD4, EPN2, EPN2-IT1, ERG28, ESR1, EXD2, F11, FBXL2, FGF17, FLT3LG,
FOXN3, FRAS1, FUT7, GAD1, GAMT, GBX2, GHRH, GIT1, GJB1, GLP1R, GNAO1, GNAS, GNL1, GNRHR, GOLGA8A, GP1BB, GPC1, GPX3, GRAP2, GRK6, GSN, GSTA3, GTF2A1, GTPBP1, H1-1,
H2AC10P, HAB1, HAMP, HDLBP, HEY1, HIF3A, HLA-DPA1, HNF4A, HOXC4, HRH3, HS1BP3, IBSP, IFT140, IGF2-AS, IGFBP5, IGH, IGK, IGKC, IGLC1, IGLV3-19, IHH, INSL3, INSL5, INSR, INTS1,
INTS3, IQSEC1, ITGA2B, ITM2A, KAZN, KCNF1, KCNK10, KCNQ1, KCNQ1DN, KCNQ3, KCTD17, KIAA0485, KIF1C, KIR2DL1, KIR2DL2, KIR2DL3, KIR2DL4, KIR2DL5A, KIR2DL5B, KIR3DL3, KIR3DS1, KLF4, KLHDC8A, KLK2, KMT2D,
KRT15, LAIR2, LAMA2, LAMA4, LDB3, LDLRAD4, LILRA4, LILRA6, LILRB3, LILRP2, LLGL1, LMCD1, LMX1B, LOC100287590, LOC100507630, LOC254896, LOC441259, LOC79999, LTBP4, MAF, MAG, MAP1A, MAP3K10, MAPK8IP3, MAPRE3,
MAT1A, MBP, MEG3, MEP1B, MICAL2, MIIP, MKRN7P, MMP16, MORN1, MRTFA, MSI1, MTARC2, MUC5AC, MUC8, MYH14, MYL1, MYL5, NBL1, NCAM1, NCAN, NPPB, NPY2R, NRG1, NUPR1, OR10H1,
P3H3, PART1, PARVB, PATJ, PCDH1, PCDHB12, PCDHB6, PCP4, PDGFRA, PDLIM4, PDX1, PEAK1, PELP1, PGGHG, PHLDA1, PIPOX, PLCB1, PLCL2, PLD2, PLK3, PMS2P1, PMS2P5, PMS2P6, POFUT1, POU3F4,
PPP1R2C, PQBP1, PRB1, PRB3, PRB4, PRDM14, PRH1, PRH1-PRR4, PRH2, PRY, PRY2, PSEN2, PSMD4, PTCRA, PTGER3, PTMS, PVR, PYY2, QTGAL, RAB11FIP3, RAB2A, RAB40B, RABEP1, RAD52, RANBP1,
RARA, RASA3, RBM17, RERE, REST, RGS14, RPLP2P1, RRAD, SBNO2, SCAMP1, SCNN1A, SCT, SELENBP1, SEPT5-GP1BB, SEPTIN5, SFTPD, SH2D4A, SLC18A1, SLC22A7, SLC6A11, SLC8A2, SLCO2B1, SMAD6, SMARCE1P2, SNAPC5,
SNCA, SNCAIP, SNCG, SOX10, SPAG8, SPATA2L, SPTAN1, SPTB, SRR, SS18, SSPN, SSX2, SSX2B, SSX3, SSX4, SSX4B, STAB2, STS, SYP, TBX6, TG, TGM4, TJP3, TMCC2, TNFRSF10C,
TNFRSF14, TNXB, TP63, TPM2, TPSAB1, TPSB2, TRAPPC14, TRIM2, TRIM31, TRMO, TSPY1, TTC38, TUBA8, TUT1, UBE2V2P3, VAV2, VGF, VIPR2, VPS9D1, VRTN, WFDC8, WIZ, WNT2, XCL1, XCL2,
XRCC4, YBX2, YIPF2, ZC3H7B, ZDHHC11, ZDHHC11B, ZFPL1, ZMYND8, ZNF205, ZNF221, ZNF440, ZNF444, ZNF532, ZNF688, ZXDA, ZXDB

Down in PC3 cells (6):
CCN2, CXCL1, CXCL8, PLK2, SPRY1, TGFB2

Up in PC3 cells (5):
ANGPTL4 FABP4 LPIN1 NFE2L3 PLIN2
